# BRD-K76951091_-666_HEPG2_6.0_h_10.0_um

Organism: Homo sapiens
Source: Harmonizome dataset LINCS L1000 CMAP Signatures of Differentially Expressed Genes for Small Molecules
Set type: small molecule perturbation
Association: gene-small molecule associations by differential expression of gene following small molecule perturbation
Measurement: gene expression by L1000 assay

Increased expression (47):
- 1060P11.3
- ARMCX1 (armadillo repeat containing X-linked 1)
- ARMCX2 (armadillo repeat containing X-linked 2)
- ATF3 (activating transcription factor 3)
- BTG3 (BTG anti-proliferation factor 3)
- CA12 (carbonic anhydrase 12)
- CD200 (CD200 molecule)
- CEP15 (centrosomal protein 15)
- CLIC5 (CLIC family member 5)
- CXCL10 (C-X-C motif chemokine ligand 10)
- DEPP1 (DEPP autophagy regulator 1)
- DOK5 (docking protein 5)
- EPN2 (epsin 2)
- FBXL12 (F-box and leucine rich repeat protein 12)
- FEZ1 (fasciculation and elongation protein zeta 1)
- FSD1 (fibronectin type III and SPRY domain containing 1)
- GAB2 (GRB2 associated binding protein 2)
- GEM (GTP binding protein overexpressed in skeletal muscle)
- GSPT2 (G1 to S phase transition 2)
- HOXB2 (homeobox B2)
- HPGD (15-hydroxyprostaglandin dehydrogenase)
- LDOC1 (LDOC1 regulator of NFKB signaling)
- MT1E (metallothionein 1E)
- MT1F (metallothionein 1F)
- NANOG (Nanog homeobox)
- NPTX2 (neuronal pentraxin 2)
- PDGFC (platelet derived growth factor C)
- PDGFRA (platelet derived growth factor receptor alpha)
- PDGFRL (platelet derived growth factor receptor like)
- PHLDA1 (pleckstrin homology like domain family A member 1)
- PKIA (cAMP-dependent protein kinase inhibitor alpha)
- PRUNE2 (prune homolog 2 with BCH domain)
- PTPRK (protein tyrosine phosphatase receptor type K)
- RAB31 (RAB31, member RAS oncogene family)
- RBPMS (RNA binding protein, mRNA processing factor)
- RLN2 (relaxin 2)
- SCG5 (secretogranin V)
- SCN3A (sodium voltage-gated channel alpha subunit 3)
- SPON1 (spondin 1)
- TCF4 (transcription factor 4)
- TMEM158 (transmembrane protein 158)
- TMSB15A (thymosin beta 15A)
- TUSC3 (tumor suppressor candidate 3)
- UCHL1 (ubiquitin C-terminal hydrolase L1)
- UGDH (UDP-glucose 6-dehydrogenase)
- WT1 (WT1 transcription factor)
- XIST (X inactive specific transcript)

Decreased expression (37):
AP2B1, AQP3, ATP6V0E1, AUTS2, C2CD2, CARMIL1, CPD, CYP51A1, DKK1, ENC1, F3, FOLR1, GMDS, H2AZ2, IL6ST, KRT17, LDLRAP1, MKNK2, MTUS1, MUC5B, NDRG2, NKX3-1, NRN1, PLAC8, PXMP2,
RAD23B, RARRES1, RNF167, RPS11, SIDT2, SLC39A8, SRSF6, SVIL, TCN1, TTC3, TUBB2A, TXNIP
